Organism: Homo sapiens
Source: DSigDB
Evidence: expression signature from Connectivity Map microarrays

Down in HL60 cells (77):
ADM ADRB2 AKAP1 AMPD3 BNIP3 BNIP3L BRCC3 CCL3 CCL3L1 CCL3L3 CCNE1 CCNE2 CCR2 CD300A DHRS3 DHX9 EGLN1 ELOVL6 ENO2 FAM13A FBXO16 FCGR2B FUT7 GATD3 HCAR3
HILPDA HK2 KDM3A KDM4B KIAA0485 KLHL23 LGALS8 LOC100507577 LONP2 MAT2A MCM3AP-AS1 METTL8 MYC NDRG1 NFE2 NREP NUP210 OXSM P4HA1 PAFAH1B1 PAIP1 PDK1 PFKFB3 PHOSPHO2-KLHL23 PLIN2
PLOD2 PPME1 RGS13 RLF RNGTT SCD SKP2 SLC2A5 SLC6A10P SLC6A8 SMARCA2 SPP1 TBC1D30 TCF7L2 TMEM45A TNS1 TSFM TUBB6 TXNIP UBE2N UNG VGLL4 ZBED8 ZNF124 ZNF292
ZNF395 ZNF654

Up in HL60 cells (137):
ARL4C, MT1G, FOS, RPL38, HBEGF, MT1HL1, FTH1, JUNB, NR4A2, BCL3, H4C4, BTG1, KDM6B, CHAC1, JAG1, ID2B, BIRC3, AMY2A, TYMP, PPP1R16B, DUSP1, CEBPB, SH3BP5, H4C13, FOSB,
FRY, ZFP36, IL24, BTG2, RPL37A, CASP1, H2BC10, STON1, THBS1, TRGC2, SH2B3, TARP, BDNF, LINC00273, HSPA1B, AMY2B, GAB2, FTH1P5, RHOB, H4C3, SLC31A2, H2BC7, H4C6, PDE4B, CXCL2,
ID2, KYNU, NR4A1, GABARAPL1, JOSD1, TNFAIP6, MT1X, H4C15, MT1P3, AREG, RIN3, FOSL2, DUSP4, SAMSN1, IL23A, ENPP2, PLAUR, WIPI1, RND1, SH3TC1, ATP5F1C, HSPA1A, NR4A3, HEY1, SIK1,
H4C12, LOC100996792, PDE4D, H4C9, H2BC4, H4C16, H4C2, ACTG1P4, LAX1, NFKBIA, H2BC8, CD55, AMY1C, SNHG3, CHST2, MT1E, SKIL, SAT1, HEXIM1, RGS16, H2AC4, AMY1A, GPR183, NCALD, DUSP2,
POGZ, H2AC17, H4C1, H4C5, JUN, H2AC8, EMP1, SGK1, OSM, H4C11, MAP2K3, OLR1, REL, H1-10, CREM, INHBA, MARS1, CCL20, RELB, GTPBP1, NFKB2, SDC2, GPR65, AVPI1, SNORA73A,
H2BC6, SOCS3, GEM, IER3, GABARAPL3, AMY1B, ETS2, EGR3, IL10RA, MT2A, H4C8, H4C14

Down in MCF7 cells (92):
- FEN1 (flap structure-specific endonuclease 1)
- AMD1 (adenosylmethionine decarboxylase 1)
- DLC1 (DLC1 Rho GTPase activating protein)
- MSH6 (mutS homolog 6)
- CSTF2T (cleavage stimulation factor subunit 2 tau variant)
- CCNE1 (cyclin E1)
- NAT1 (N-acetyltransferase 1)
- KANK1 (KN motif and ankyrin repeat domains 1)
- HNRNPDL (heterogeneous nuclear ribonucleoprotein D like)
- BLM (BLM RecQ like helicase)
- PNN (pinin, desmosome associated protein)
- H2BC9 (H2B clustered histone 9)
- BUB1B (BUB1 mitotic checkpoint serine/threonine kinase B)
- C1orf216 (chromosome 1 open reading frame 216)
- IL17RB (interleukin 17 receptor B)
- FBXO5 (F-box protein 5)
- PPIF (peptidylprolyl isomerase F)
- CENPE (centromere protein E)
- KIF11 (kinesin family member 11)
- PRR15L (proline rich 15 like)
- CRYBG1 (crystallin beta-gamma domain containing 1)
- DTL (denticleless E3 ubiquitin protein ligase adapter)
- CDC25A (cell division cycle 25A)
- IVNS1ABP (influenza virus NS1A binding protein)
- TACC3 (transforming acidic coiled-coil containing protein 3)
- JMJD6 (jumonji domain containing 6, arginine demethylase and lysine hydroxylase)
- ID2 (inhibitor of DNA binding 2)
- GPR19 (G protein-coupled receptor 19)
- CCNE2 (cyclin E2)
- BRINP3 (BMP/retinoic acid inducible neural specific 3)
- CDCA8 (cell division cycle associated 8)
- NCALD (neurocalcin delta)
- MKI67 (marker of proliferation Ki-67)
- GHR (growth hormone receptor)
- MAT2A (methionine adenosyltransferase 2A)
- SYNCRIP (synaptotagmin binding cytoplasmic RNA interacting protein)
- SAXO6 (stabilizer of axonemal microtubules 6)
- POLQ (DNA polymerase theta)
- HSPA1B (heat shock protein family A (Hsp70) member 1B)
- CDCA3 (cell division cycle associated 3)
- EIF1AX (eukaryotic translation initiation factor 1A X-linked)
- NUP62 (nucleoporin 62)
- GJA1 (gap junction protein alpha 1)
- ERCC6L (ERCC excision repair 6 like DNA helicase)
- BDH1 (3-hydroxybutyrate dehydrogenase 1)
- ATP2A2 (ATPase sarcoplasmic/endoplasmic reticulum Ca2+ transporting 2)
- KIF14 (kinesin family member 14)
- PLK1 (polo like kinase 1)
- GTSE1 (G2 and S-phase expressed 1)
- CYP1A1 (cytochrome P450 family 1 subfamily A member 1)
- ENDOD1 (endonuclease domain containing 1)
- CCNA2 (cyclin A2)
- PEX11A (peroxisomal biogenesis factor 11 alpha)
- SKP2 (S-phase kinase associated protein 2)
- MEGF9 (multiple EGF like domains 9)
- MRPS31 (mitochondrial ribosomal protein S31)
- TLCD3A (TLC domain containing 3A)
- CCNF (cyclin F)
- SLK (STE20 like kinase)
- CYP1B1 (cytochrome P450 family 1 subfamily B member 1)
- PSRC1 (proline and serine rich coiled-coil 1)
- PIMREG (PICALM interacting mitotic regulator)
- RRM2 (ribonucleotide reductase regulatory subunit M2)
- PASK (PAS domain containing serine/threonine kinase)
- BORA (BORA aurora kinase A activator)
- GPRC5B (G protein-coupled receptor class C group 5 member B)
- NDC80 (NDC80 kinetochore complex component)
- NR2F2 (nuclear receptor subfamily 2 group F member 2)
- KIF20A (kinesin family member 20A)
- GEMIN4 (gem nuclear organelle associated protein 4)
- HEXIM1 (HEXIM P-TEFb complex subunit 1)
- ACKR3 (atypical chemokine receptor 3)
- FGFR3 (fibroblast growth factor receptor 3)
- PPP1R10 (protein phosphatase 1 regulatory subunit 10)
- E2F8 (E2F transcription factor 8)
- LHX2 (LIM homeobox 2)
- SRSF7 (serine and arginine rich splicing factor 7)
- CXCL12 (C-X-C motif chemokine ligand 12)
- TBC1D30 (TBC1 domain family member 30)
- H2AX (H2A.X variant histone)
- POP1 (POP1 ribonuclease P/MRP subunit)
- U2SURP (U2 snRNP associated SURP domain containing)
- DNMT3B (DNA methyltransferase 3 beta)
- IRX5 (iroquois homeobox 5)
- KIF23 (kinesin family member 23)
- RET (ret proto-oncogene)
- SOBP (sine oculis binding protein homolog)
- CDKN2C (cyclin dependent kinase inhibitor 2C)
- MCM10 (minichromosome maintenance 10 replication initiation factor)
- POLE2 (DNA polymerase epsilon 2, accessory subunit)
- HSPA1A (heat shock protein family A (Hsp70) member 1A)
- ESPL1 (extra spindle pole bodies like 1, separase)

Up in MCF7 cells (170):
ABCA12, ACTA2, AGA, AHR, AMOTL2, ANKRA2, ANXA1, AREG, ARHGEF2, ASNS, ASTN2, ATF3, ATP2B1, BAX, BHLHE40, BLNK, BMAL1, BTG1, BTG2, CCNG2, CD55, CDKN1A, CEBPB, CEBPG, CHAC1,
CLDN1, CLIC4, CREM, CYFIP2, DDB2, DDIT3, DDIT4, DRAM1, DSE, DUSP1, DUSP4, EGR1, EPAS1, EPHA2, ETS2, ETV5, FAS, FDXR, FHL2, FLRT3, FOSL1, GABARAPL1, GABARAPL3, GADD45A, GADD45B,
GARS1, GDF15, GLS, GPR87, GPRC5A, GRAMD2B, GRB10, GTPBP2, HERPUD1, HMGCS1, HSD17B7, HSPA13, ID1, ID3, IER5, IFNGR1, IL21R, INHBE, INSIG1, IRS2, ITCH, JUN, JUND, KDM4A, KDM6B,
KLF4, KLF6, KLF7, KLF9, KLHL24, LARP6, LDLR, LIF, LIMK2, LMO4, LPIN1, MAFF, MAP1B, MAP1LC3B, MARS1, MBNL2, MDM2, MGLL, MIR1204, MIR22, MIR22HG, MIR4680, MIR612, MKNK2, MSMO1,
MT1F, MYO1B, N4BP2L2, NAV2, NEAT1, NFIL3, NHLH2, NR3C1, NUPR1, OPTN, PCK2, PDCD4, PHGDH, PHLDA1, PHLDA3, PLAU, PMAIP1, PNRC1, PPM1E, PPP1R15A, PPP4R3A, PRSS8, PSPH, PTP4A1, PVT1,
RAB32, RASGRP1, RGS20, RNF146, RNF19B, RNF41, S100P, SEMA3B, SERPINF1, SESN1, SLC1A4, SLC30A1, SLC7A11, SNAI2, SOS2, STK17A, STOM, SUSD6, SYNGR3, TAP1, TENT5A, TES, TGIF1, TIGAR, TLR2,
TNFAIP3, TNFAIP8, TNFRSF10B, TP53I3, TP53TG1, TRAF4, TRIB1, TRIB3, TRIM2, TSC22D3, TUFT1, TXNIP, ULK1, VEGFA, VLDLR, XPC, YPEL5, ZMAT3, ZNF140, ZNF337

Down in PC3 cells (10):
- TGFBR3 (transforming growth factor beta receptor 3)
- OTULINL (OTU deubiquitinase with linear linkage specificity like)
- PLPP3 (phospholipid phosphatase 3)
- JUN (Jun proto-oncogene, AP-1 transcription factor subunit)
- FHOD3 (formin homology 2 domain containing 3)
- RBM12 (RNA binding motif protein 12)
- CYP1B1 (cytochrome P450 family 1 subfamily B member 1)
- MAP2K6 (mitogen-activated protein kinase kinase 6)
- DHRS2 (dehydrogenase/reductase 2)
- IL1B (interleukin 1 beta)

Up in PC3 cells (53):
- CEBPG (CCAAT enhancer binding protein gamma)
- S100P (S100 calcium binding protein P)
- ATF3 (activating transcription factor 3)
- ASNS (asparagine synthetase (glutamine-hydrolyzing))
- ATF4 (activating transcription factor 4)
- STC2 (stanniocalcin 2)
- GARS1 (glycyl-tRNA synthetase 1)
- LINC00273 (long independently transcribed non-coding RNA 273)
- CD55 (CD55 molecule (Cromer blood group))
- GDF15 (growth differentiation factor 15)
- PMAIP1 (phorbol-12-myristate-13-acetate-induced protein 1)
- CHAC1 (ChaC glutathione specific gamma-glutamylcyclotransferase 1)
- KLHL24 (kelch like family member 24)
- KLF4 (KLF transcription factor 4)
- SLC3A2 (solute carrier family 3 member 2)
- PSAT1 (phosphoserine aminotransferase 1)
- SMOX (spermine oxidase)
- ETS2 (ETS proto-oncogene 2, transcription factor)
- THBD (thrombomodulin)
- FST (follistatin)
- NUPR1 (nuclear protein 1, transcriptional regulator)
- ELF3 (E74 like ETS transcription factor 3)
- NR1D2 (nuclear receptor subfamily 1 group D member 2)
- MTHFD2 (methylenetetrahydrofolate dehydrogenase (NADP+ dependent) 2, methenyltetrahydrofolate cyclohydrolase)
- CDKN1A (cyclin dependent kinase inhibitor 1A)
- SLC38A2 (solute carrier family 38 member 2)
- GADD45A (growth arrest and DNA damage inducible alpha)
- INHBA (inhibin subunit beta A)
- SLC7A1 (solute carrier family 7 member 1)
- DUSP5 (dual specificity phosphatase 5)
- CEBPB (CCAAT enhancer binding protein beta)
- DUSP1 (dual specificity phosphatase 1)
- HEY1 (hes related family bHLH transcription factor with YRPW motif 1)
- NFIL3 (nuclear factor, interleukin 3 regulated)
- SLC30A1 (solute carrier family 30 member 1)
- LARP6 (La ribonucleoprotein 6, translational regulator)
- ARID5B (AT-rich interaction domain 5B)
- TGFB2 (transforming growth factor beta 2)
- CXCL8 (C-X-C motif chemokine ligand 8)
- TRIB3 (tribbles pseudokinase 3)
- TSC22D3 (TSC22 domain family member 3)
- SLC1A4 (solute carrier family 1 member 4)
- AMIGO2 (adhesion molecule with Ig like domain 2)
- SLC7A11 (solute carrier family 7 member 11)
- CARS1 (cysteinyl-tRNA synthetase 1)
- SLC7A5 (solute carrier family 7 member 5)
- CTH (cystathionine gamma-lyase)
- AREG (amphiregulin)
- DDIT4 (DNA damage inducible transcript 4)
- PCK2 (phosphoenolpyruvate carboxykinase 2, mitochondrial)
- NNMT (nicotinamide N-methyltransferase)
- DDIT3 (DNA damage inducible transcript 3)
- ARHGEF2 (Rho/Rac guanine nucleotide exchange factor 2)

Compound: pyrvinium
